# CPC005 A549 24H-triamcinolone acetonide-10.0

Organism: Homo sapiens
Source: Enrichr library LINCS L1000 Chem Pert
Set type: genes differentially expressed after treatment with a drug or compound
Resource: https://clue.io/

Up-regulated or higher (118):
- IFI44L (interferon induced protein 44 like)
- ASB4 (ankyrin repeat and SOCS box containing 4)
- ZWINT (ZW10 interacting kinetochore protein)
- CEP57 (centrosomal protein 57)
- WSB2 (WD repeat and SOCS box containing 2)
- APBA1 (amyloid beta precursor protein binding family A member 1)
- DPH2 (diphthamide biosynthesis 2)
- XK (X-linked Kx blood group antigen, Kell and VPS13A binding protein)
- ADCYAP1 (adenylate cyclase activating polypeptide 1)
- CBLL1 (Cbl proto-oncogene like 1)
- CUL5 (cullin 5)
- APOBEC3B (apolipoprotein B mRNA editing enzyme catalytic subunit 3B)
- WNT7A (Wnt family member 7A)
- ADA (adenosine deaminase)
- FLNA (filamin A)
- TNPO2 (transportin 2)
- CORIN (corin, serine peptidase)
- HES1 (hes family bHLH transcription factor 1)
- ITGB4 (integrin subunit beta 4)
- LGI1 (leucine rich glioma inactivated 1)
- NPEPL1 (aminopeptidase like 1)
- CCDC144A (coiled-coil domain containing 144A)
- GRIN1 (glutamate ionotropic receptor NMDA type subunit 1)
- ADRA2B (adrenoceptor alpha 2B)
- CYTH1 (cytohesin 1)
- KCTD5 (potassium channel tetramerization domain containing 5)
- LDB1 (LIM domain binding 1)
- CREBZF (CREB/ATF bZIP transcription factor)
- CFH (complement factor H)
- RASGRF1 (Ras protein specific guanine nucleotide releasing factor 1)
- CD4 (CD4 molecule)
- NPHP4 (nephrocystin 4)
- RNH1 (ribonuclease/angiogenin inhibitor 1)
- DNTT (DNA nucleotidylexotransferase)
- ARFIP1 (ARF interacting protein 1)
- TRIM13 (tripartite motif containing 13)
- ARID4B (AT-rich interaction domain 4B)
- SORBS3 (sorbin and SH3 domain containing 3)
- IMPG1 (interphotoreceptor matrix proteoglycan 1)
- IL16 (interleukin 16)
- GTF2H2B (general transcription factor IIH subunit 2B (pseudogene))
- CCT8 (chaperonin containing TCP1 subunit 8)
- LAP3 (leucine aminopeptidase 3)
- AGA (aspartylglucosaminidase)
- FRZB (frizzled related protein)
- ABI2 (abl interactor 2)
- PRCP (prolylcarboxypeptidase)
- ZNF586 (zinc finger protein 586)
- COPS8 (COP9 signalosome subunit 8)
- APOBEC3A (apolipoprotein B mRNA editing enzyme catalytic subunit 3A)
- DDX31 (DEAD-box helicase 31)
- ELAVL4 (ELAV like RNA binding protein 4)
- AHCYL2 (adenosylhomocysteinase like 2)
- ZNF451 (zinc finger protein 451)
- CLN3 (CLN3 lysosomal/endosomal transmembrane protein, battenin)
- CASP1 (caspase 1)
- ABHD2 (abhydrolase domain containing 2, acylglycerol lipase)
- CCL18 (C-C motif chemokine ligand 18)
- CREBBP (CREB binding lysine acetyltransferase)
- AMDHD2 (amidohydrolase domain containing 2)
- ATP6V0E1 (ATPase H+ transporting V0 subunit e1)
- BUB1 (BUB1 mitotic checkpoint serine/threonine kinase)
- PRDX1 (peroxiredoxin 1)
- AGRN (agrin)
- ERG (ETS transcription factor ERG)
- APEH (acylaminoacyl-peptide hydrolase)
- ADRA2A (adrenoceptor alpha 2A)
- EHD2 (EH domain containing 2)
- CCDC59 (coiled-coil domain containing 59)
- ABCF2 (ATP binding cassette subfamily F member 2)
- PTH (parathyroid hormone)
- ATXN10 (ataxin 10)
- IFT81 (intraflagellar transport 81)
- EPB41L3 (erythrocyte membrane protein band 4.1 like 3)
- USP14 (ubiquitin specific peptidase 14)
- PLS1 (plastin 1)
- AGO2 (argonaute RISC catalytic component 2)
- CACNG5 (calcium voltage-gated channel auxiliary subunit gamma 5)
- CSF2RA (colony stimulating factor 2 receptor subunit alpha)
- ATP6V1F (ATPase H+ transporting V1 subunit F)
- BACH1 (BTB domain and CNC homolog 1)
- COPZ2 (coat protein complex I subunit zeta 2)
- NAXD (NAD(P)HX dehydratase)
- KATNA1 (katanin catalytic subunit A1)
- IGFBP1 (insulin like growth factor binding protein 1)
- CEP170 (centrosomal protein 170)
- PKLR (pyruvate kinase L/R)
- BCL6 (BCL6 transcription repressor)
- GLP2R (glucagon like peptide 2 receptor)
- TIPARP (TCDD inducible poly(ADP-ribose) polymerase)
- CYP1A2 (cytochrome P450 family 1 subfamily A member 2)
- FOSL1 (FOS like 1, AP-1 transcription factor subunit)
- CD58 (CD58 molecule)
- IGFBP2 (insulin like growth factor binding protein 2)
- SHTN1 (shootin 1)
- FLT1 (fms related receptor tyrosine kinase 1)
- DYRK1B (dual specificity tyrosine phosphorylation regulated kinase 1B)
- HMBS (hydroxymethylbilane synthase)
- SLC5A6 (solute carrier family 5 member 6)
- BTBD2 (BTB domain containing 2)
- NOL3 (nucleolar protein 3)
- BPESC1 (blepharophimosis, epicanthus inversus and ptosis candidate 1)
- NPRL3 (NPR3 like, GATOR1 complex subunit)
- REEP4 (receptor accessory protein 4)
- GHRHR (growth hormone releasing hormone receptor)
- BTF3P11 (basic transcription factor 3 pseudogene 11)
- ATOSB (atos homolog B)
- BBS4 (Bardet-Biedl syndrome 4)
- COLGALT2 (collagen beta(1-O)galactosyltransferase 2)
- ADRA1A (adrenoceptor alpha 1A)
- KDM4C (lysine demethylase 4C)
- ALDOB (aldolase, fructose-bisphosphate B)
- ANXA11 (annexin A11)
- ARID5B (AT-rich interaction domain 5B)
- C11orf71 (chromosome 11 open reading frame 71)
- ATP5PF (ATP synthase peripheral stalk subunit F6)
- HEMK1 (HemK methyltransferase 1, mitochondrial release factors N(5)-glutamine)
- IL1R2 (interleukin 1 receptor type 2)

Down-regulated or lower (71):
IL6ST, RETSAT, ATAD2, CYP3A43, NPR2, EFCAB11, AGPAT4, ABHD6, CTTN, AAK1, BAD, ARHGAP35, C6orf62, FOLH1, ADAMTS8, ITGB2, PTPN21, CDV3, NR1H2, AKT1, ETAA1, ADK, GPATCH3, COL10A1, GPRASP3,
GOLGA2, ERLIN1, GPLD1, NMT1, CDKN2D, ABCA5, COX7A2, EPAS1, SH3BP5, FUBP1, H2BC8, FDFT1, WASF3, EIF1AX, ATRX, IPO9, APOOL, AGPAT3, DNTTIP2, CARMIL1, IGHA1, ADGRE3, ATP5MJ, CACNA1I, KRT5,
MEST, HUS1, EIF4B, CDHR1, ASAH1, KRIT1, CHD5, HSP90AA1, CASP10, GDPD5, SYK, POP4, MLF1, C2orf68, ABCA6, PSMD10, NOS3, ACO2, KIF14, PROS1, DCAKD
